Set: LJP006 BT20 3H-BI-2536-10
Species: Homo sapiens
Database: Enrichr library LINCS L1000 Chem Pert
Set type: genes differentially expressed after treatment with a drug or compound
Resource: https://clue.io/

Up-regulated or higher (29):
H2BC21, FOSB, ID2, MLF1, BLNK, AKR7A2, ADRB2, TIMP2, GJA1, SCD, CXCL12, BSG, TUBA1A, TGM2, NPC2, ZNF318, H2BC5, H2BC12L, CDKN1C, SEL1L3, LEPR, KDM3A, H1-2, MXRA7, TCF4,
CKB, SPOCK1, CEBPA, H2BC12

Down-regulated or lower (18):
- ANPEP (alanyl aminopeptidase, membrane)
- CXCL8 (C-X-C motif chemokine ligand 8)
- DUSP4 (dual specificity phosphatase 4)
- F2RL1 (F2R like trypsin receptor 1)
- FHL2 (four and a half LIM domains 2)
- FOSL1 (FOS like 1, AP-1 transcription factor subunit)
- GATA3 (GATA binding protein 3)
- GPM6B (glycoprotein M6B)
- IER3 (immediate early response 3)
- LPAR6 (lysophosphatidic acid receptor 6)
- LYZ (lysozyme)
- NRN1 (neuritin 1)
- PMP22 (peripheral myelin protein 22)
- REG3A (regenerating family member 3 alpha)
- RNASE1 (ribonuclease A family member 1, pancreatic)
- STMN2 (stathmin 2)
- TCF7L2 (transcription factor 7 like 2)
- TM4SF1 (transmembrane 4 L six family member 1)
